# Homoquinolinic-Acid

Organism: Homo sapiens
Source: Enrichr library LINCS L1000 Chem Pert Consensus Sigs
Set type: genes differentially expressed after treatment with a drug or compound
Resource: https://maayanlab.cloud/sigcom-lincs/#/Download

Up-regulated or higher (246):
ABCC5, ACSL1, ACTN1, ACVR1, ADAT1, ADGRF5, ADRM1, AHCY, ALCAM, ALPL, ANGPTL4, APOBEC3G, AQP1, AREG, ARFIP1, ARMCX1, ARMCX6, ASPN, ATF1, ATP6V1D, BAD, BAHCC1, BANP, BCL2L1, BGN,
BMPR1A, C1D, CA2, CAMSAP2, CCL18, CCL20, CCNB1IP1, CD36, CD44, CD58, CD81, CDC20, CDKN2C, CEBPZ, CFB, CHAC1, CHSY1, CLCN7, CLGN, CLIC3, CNIH1, COL3A1, COXFA4L2, CPVL, CRIP2,
CRTAP, CTSD, CTSH, CTSV, CXCL2, CYBA, CYP1B1, DGCR2, DGKZ, DNAJA3, DNAJB1, DNM1L, DNMT3B, DUSP11, DYNC1LI1, E2F6, EFEMP1, EHBP1L1, EIF1B, ELK3, ELOVL5, EMID1, ENPEP, ENTPD3, ENTPD6,
EOGT, EPCAM, EPS8, EREG, EVA1B, FADS1, FADS2, FBXL5, FCHO1, FKBP1B, FOS, GCH1, GCHFR, GDF15, GEM, GGA3, GINS1, GJA1, GMNN, GMPR2, GNG10, GPER1, GPX2, GSTT1, HES1,
HMGA1, HOXC6, HSD17B11, HTATIP2, ID1, IDH1, IL7, ING3, INPP4B, INTS6, IRS1, ISYNA1, KCNJ15, KLHL9, KMO, KRT17, LACTB2, LAMA3, LAMA5, LAMB3, LAMC2, LBP, LGR4, LPAR1, LSM5,
LSM6, LXN, LY6E, LYN, LYPLA1, MAN2B1, MATN2, MECOM, MET, METTL9, MFAP2, MMP1, MMP7, MPZL2, MSMB, MT1M, MTFR1, MXRA5, MYBL2, NFU1, NMU, NOL11, NOTCH1, NPIPB3, NPY,
NPY1R, NRGN, NSG1, NSL1, NSMAF, NT5DC2, NUP133, NUP85, NUSAP1, ORC4, OSBPL10, OSBPL8, P3H2, PCK1, PDZK1, PF4, PLAT, PLD3, PLEKHA5, PLXNA2, PLXNC1, PMEPA1, POP4, POSTN, PPBP,
PPIF, PPP1R1A, PPP2R3C, PRKAR2B, PRKCI, PRKCSH, PRPF3, PSMC6, PTGER3, QPCT, RAD21, RAMP1, RANGAP1, RASGRP1, RDH14, RGS5, RPA2, RPA3, RPS6KC1, RRM1, SACM1L, SCAND1, SCUBE2, SDCBP, SELENOP,
SEMA3C, SERPINA1, SGCB, SHC1, SLC25A1, SLC29A1, SLC39A4, SLCO4A1, SNAI2, SNRPE, SOCS1, SOD2, SPART, SPP1, SRC, STAP2, STK10, STX1A, TCIRG1, TESC, TGFB1, THBD, THBS1, TIMM9, TIMP1,
TM7SF2, TMEM223, TMSB15A, TMT1A, TNFAIP6, TNFRSF14, TRMT112, TSPAN4, TSPYL5, TXNDC9, UGCG, USP22, USP6NL, VAPB, VEGFB, VPS72, YTHDF1, YTHDF3, ZBED5, ZMIZ1, ZNF443

Down-regulated or lower (249):
PEBP1, HLA-B, WASF3, MAL, IGF2BP3, SH3GL2, HTRA1, CLEC2B, LAMA2, HOXA5, HPRT1, SKAP1, PPP2CB, DOCK10, PRKCA, BEX1, SPEN, NRN1, NDUFB8, KAT6B, CNR1, AK4, IFI44L, GPM6B, TF,
IFT20, BCAT1, EGR1, ALDH1A2, THBS4, IFI44, ALOX5AP, OGT, LIMCH1, ETFB, NDRG1, SYNPO, GATA6, OAS3, IL32, GOT1, REEP5, PELI2, MS4A3, TM4SF1, TENT5A, CTTN, CORO1A, ABHD6, MACF1,
KRT1, ACOX2, MUC16, ACAA2, IFIT1, RIOX2, TBC1D9B, PRR4, TENM3, MAGEA3, FOXF2, PIP, EPB41L4B, POU2AF1, CLC, XPO7, MYBPC1, SUSD4, HLF, CEACAM6, HMOX1, GPM6A, MCCC2, IGFBP2, SELE,
KLF2, CXCL13, AZGP1, ABLIM1, SOX9, TNFAIP3, NLRP2, SPTBN1, NTRK2, SGPP1, MAGEA6, PEG3, IFI6, C1S, ASNS, KIF23, MRPS18B, IL6ST, MYB, MB, SPOCK2, OAS2, HLA-DRA, RAB4A, S100A7,
PGBD5, ETS1, SCARB2, CYCS, BUD23, DLST, DEFB1, COTL1, COX7B, VDAC1, NPM1, MXI1, SUPV3L1, TFPI, E2F2, PRNP, ATP5F1B, COLEC12, PSAT1, NDRG2, AKAP12, CAVIN1, GOT2, PDIA3, ZNF706,
CYP1A1, HSPD1, RAB9A, NPRL2, SNAPC3, CXADR, SPRR2B, PRSS21, FAIM, YBX3, S100A10, TSPAN31, ADAM10, WWC1, TPM2, TMEM100, PDHA1, GATM, GNAS, PRUNE2, HMGCS2, ARNT2, HLA-DPA1, RNASET2, HSPA9,
DNAJB2, ST3GAL5, SLC12A2, ARHGEF3, ANXA6, KLF4, AQP3, SOX4, BLNK, GNE, SNAP25, ATP11B, LMO4, STATH, OGA, PPIB, RCBTB2, BPIFA1, OAS1, PEG10, RBBP4, HERPUD1, DYNC1LI2, ISG15, SLC16A1,
AKTIP, EPHX2, LCN2, C1R, FDX1, KLK11, S100A12, NDUFV2, MELK, TSPAN7, MX1, KLRK1, AKR1B10, PRDX1, CRABP2, FHL1, CD53, FEM1C, PGGHG, DEFA4, FGFBP1, KLHL7, METRN, CHST3, ACOT9,
UBE2H, PADI2, BAALC, GALNT6, DRC9, KCTD12, PRG2, TBC1D8, NUPR1, BAG1, KLF6, AGPS, ORC1, SMAD5, CSF1R, PLAC8, GADD45A, SERPINB2, RPS6KA2, JAM3, CX3CR1, TARBP1, COX5B, CD52, CRYAB,
IFI27, TUBB, TNFSF4, TCL1A, SLPI, FBXO11, PON2, FKBP11, TUBA4A, COL6A1, BTG3, BAMBI, CAPN2, MAGEA12, CD69, TUBB2A, CFAP20, SLC2A5, FCGBP, ABCG2, DUSP6, HLA-DRB1, RHOB, GNAI1
